Leucovorin-1500 mg/kg in CMC-Rat-Bone marrow-3d
Rattus norvegicus, Enrichr library DrugMatrix

Set type: genes differentially expressed in rat or human cells and tissues after a compound
Resource: https://ntp.niehs.nih.gov/drugmatrix/

Up-regulated or higher (299):
Abcb10 Acaa1b Acaa2 Acox1 Acp5 Actl6a Adh1c Ahcy Alas2 Alb Ankrd13c Anp32a Anp32e Anxa1 Apeh Apoc1 Apoe Arf4 Armc8 Atp1b3 Atp2b1 Atp5mc3 Atp5pb Atp6ap2 Azi2
Baz1a Bcas2 Bckdk Bms1 Bri3 Bst1 Btbd1 Bzw1 C1qbp Calm2 Canx Cavin2 Cbln2 Ccdc47 Ccna2 Cd36 Cd47 Cd48 Cd63 Cdc25b Cdc42 Cdk1 Cdkn2c Ceacam1 Cenpt
Cggbp1 Ckap5 Cltc Cmpk1 Cnpy3 Copa Cox5a Cpeb4 Cs Csrp1 Ctbp1 Ctla2a Cul3 Cxcl12 Cxxc5 Cyp2c6 Cyp2e1 Cyp3a18 Ddx6 Dek Dhrs11 Dlgap5 Dock8 Dstn Dusp7
Ehhadh Eif2s2 Eif5 Emb F5 Fabp1 Fads1 Fam111a Fam76a Fbxl5 Fbxw11 Fcf1 Fcna Fech Fermt3 Fhl1 Flna Fnbp4 Fth1 Gapvd1 Gdi2 Glcci1 Gp5 Gpx3 Gstm1
Gypc H1f0 Hadh Hck Hectd1 HIAT1 Hipk1 Hk1 Hmgb2 Hnrnpa1 Hnrnpk Hp Hprt1 Hspe1 Ibsp Igfbp5 Il2rg Incenp Ivns1abp Kansl1l Kel Kgd4 Pnp Kmt5a Larp4b
Lbr Ldha Ldhal1 Lgals3bp Lgalsl Lig4 LOC120101643 LOC366772 Lsm14a Ly86 Lyz2 Maf1 Marchf6 Micos10 Minpp1 Mknk1 Mrfap1 Myh9 Nedd4 Cbfb Npc2 Nploc4 Npm1 Npy Nsmaf
Nup153 Nup210 Nxt1 Ostf1 Oxsr1 P4hb Pabir1 Pacc1 Pan3 Pck1 Pcna Pdia3 Peli1 Per1 Pgam1 Pgk1 Pias1 Plac8 Plrg1 Pnpla2 Pole4 Ppif Ppm1b Ppp1cb Ppp1cc
Ppp1r9b Ppp2ca Ppp2r1b Prc1 Prdx2 Prg2 Prps1 Prpsap2 Psma1 Psma6 Psmb7 Psme1 Psme4 Psmg1 Ptpa Ptpn11 Pttg1ip Rab5if Rab8b Rac1 Rack1 Rasa3 Rb1 Rbm39 Rbpms2
Rere Resf1 Retsat RGD1561181 RGD1563521 RGD1564906 Rheb Rhoa Rmnd5a Rnase4 Rnf7 Rpia Rpl10 Rpl10a Rpl23 Rpl32 Rpl6 Rpp30 Rps19 Rpsa Rraga S100a9 Sdcbp Sec11a Sec22b
Selenof Selenop Selenow Septin5 Serp1 Serpina3c Sf3b2 Sf3b3 Sh2b1 Skap2 Slain2 Slc25a3 Slc38a2 Slc40a1 Slc4a1 Smim14 Snx3 Snx5 Sparc Sptbn1 Srd5a3 Srgn Srsf11 Srsf5 Ssr2
Stard7 Stk10 Stradb Stt3b Sub1 Sult1e1 Sypl1 Taf4 Tagln2 Tceal8 Tcp1 Tfrc Thada Tln1 Tmed7 Tmed9 Tmem14c Tmem256 Tnc Top1 Tpm2 Tpm4 Tram1 Trim28 Tspan3
Ttyh3 Tuba1b Tubb4b Tubb5 Txn1 Txnip Tyrobp Uba2 Ube2b Uhrf2 Unc119 Uso1 Usp33 Usp5 Vdac3 Vmp1 Wbp2 Xpo1 Xpo7 Ypel4 Ywhah Zfc3h1 Zfp36l2 Zfp644

Down-regulated or lower (301):
Abcb6, Acly, Acta2, Adam15, Adora3, Akap17a, Akr1a1, Alad, Amfr, Anapc11, Anapc15, Anapc2, Ankrd10, Arhgdib, Arl4a, Arl5c, Arpc1a, Arrb2, Arrdc1, Asb6, Asic3, Atg101, Atp1a2, Atp5f1c, Atp5mc1,
Atp6v0b, Baat, Bach1, Banf1, Baz1b, Bpgm, Brd7, Brpf1, Btg2, Bud31, Calm3, Capg, Capn15, Carhsp1, Ccdc12, Ccl6, Ccng1, Cd320, Cd74, Cdca8, Cdipt, Cdk11bl1, Cdr2, Cdv3l1, Chd3,
Chordc1, Churc1, Cib1, Cic, Cirsr, Cln6, Cnn2, Copz1, Cotl1, Cox17, Cox7a2l, Coxfa4l3, Creg1, Cyb561a3, Dapk1, Ddx27, Ddx39a, Deaf1, Dennd4b, Dhrs1, Dhx38, Dkc1, Dnajc8, Dnajc9, Dpf1,
Dusp2, Ece1, Eef1b2, Eef1g, Ehd1, Eif3g, Eif3h, Emc6, Etfb, Ewsr1, Exoc3l4, Faap24, Fam120a, Fbl, Fmnl1, Foxa3, Furin, Gda, Ggh, Ghdc, Gldc, Glod5, Glul, Gmfg, Gnb1,
Gpsm3, Grn, Gss, Gsta2, H2az2, Hal, Haus4, Hbs1l, Hmbs, Hmga2, Hmgb1, Hnrnpm, Hspa8, Ifrd2, Inhbe, Irf9, Isca1, Jak3, Katnbl1, Kcna2, Kcnn4, Khk, Lamp1, Lamtor2, Lamtor4,
Laptm5, Lcn2, Lcp1, Lgals3, Limd2, Lrba, Lrg1, Lsm3, Lsm5, Lsp1, Luc7l2, Lyl1, Mag, Map2k5, Mavs, Mcpt1, Med1, Med25, Mgat3, Mgmt, Mif, Mkrn1, Mmp14, Mmp9, Mpp1,
Mrpl28, Mrps5, Mta2, Mvd, Mxd4, Myadm, Ncaph2, Ncbp1, Ndufa3, Ndufa5, Ndufb7, Nfe2, Nkg7, Nlgn2, Nme1, Nop53, Nptxr, Nsun2, Nudt16l1, Numa1, Orm1, Os9, Park7, Pcsk7, Pecr,
Pgap6, Pgls, Pglyrp1, Pik3cd, Pitpna, Pklr, Plbd1, Pld2, Polr1h, Polr2i, Popdc2, Ppm1f, Ppp1ca, Ppp4r3a, Prelid1, Prf1, Prph, Prr13, Psmb3, Psmb4, Psmb9, Psmc2, Psmc4, Psmd13, Psmd2,
Psmd4, Psme2, Ptp4a3, Ptpn18, Ptpn6, Pts, Puf60, Pum3, Rab24, Rai14, Ran, Rapsn, Rassf5, Rbm17, Rbm8a, Rfc1, Rgr, Rhoc, Rnaset2, Rnpep, Rnps1, Rpl13a, Rpl21, Rpl29, Rpl35a,
Rpl39, Rps11, Rps15, Rps17, Rps3a, Rps5, Rps6, Rps7-ps20, Rps8, Rsad2, Rsrc2, RT1-Da, RT1-DMb, Sae1, Samm50, Sap18, Scn4a, Selenoh, Septin1, Septin9, Serpini2, Sert1, Sertad1, Sfpq, Slc2a8,
Slc6a18, Slc7a7, Slc7a9, Slpi, Smad5, Smap2, Smco4, Snrnp200, Snrpb, Spc24, Spop, Srsf3, Ssb, St3gal5, Stmn1, Stx1b, Sumo3, Syk, Tacc3, Tardbp, Tcf19, Tcof1, Thpol1, Timm13, Tmem134,
Tnf, Tnfsf12, Tnip1, Tor1aip1, Tpt1, Trak2, Ttn, Ubqln4, Unc93b1, Uqcrh, Use1, Usf2, Usp3, Vim, Vps4a, Vps51, Vsir, Wbp1l, Wdr1, Wdr83os, Ybx1, Ybx3, Ypel3, Yrdc, Ythdf1,
Zfhx4
